# Ilc2S Il-33 Ifn-G Il-27 GSE73272 1

Organism: Mus musculus
Source: Enrichr library RNAseq Automatic GEO Signatures Mouse
Set type: genes differentially expressed between conditions of a GEO RNA-seq study

Up-regulated or higher (250):
2510009E07Rik, Abcc3, AC168977.1, Add3, Adgrb2, Aff3, Aif1, Ak1, Ak7, Akr1c12, Alox5ap, Amigo2, Ano3, Apobec1, Ar, Arhgap5, Arhgef9, Asap1, Asb13, Ass1, Atf3, Bbx, BC026585, Bcl2l11, Bend6,
Bik, C1ra, C2, C330018D20Rik, Cacna1d, Cacna1g, Calhm6, Carinh, Carmil1, Ccdc122, Ccdc162, Ccl5, Ccng1, Cd109, Cd226, Cd6, Cd74, Cd80, Cd9, Cdh1, Cdkl3, Cep290, Ces2g, Chdh, Ciita,
Ckmt1, Clec2i, Commd3, Cox6b2, Cpt1c, Cptp, Csprs, Cttnbp2nl, Cubn, Cuedc1, Cxcl10, Cxcl11, Cxcl9, Cxcr4, Cybb, Dapk1, Dcxr, Ddit4l, Dgkk, Dglucy, Dscaml1, Dusp28, Dzip1, Ei24, Elovl7,
Enpp2, Ephx1, Eps15, Exoc4, F830016B08Rik, Fam135a, Fam169b, Fam43a, Fas, Foxn3, Fyn, Gal3st2, Galm, Gata1, Gbp10, Gimap4, Gjb2, Glcci1, Glipr1, Gm11992, Gm12185, Gm42674, Gm43302, Gm4841, Gm5970,
Gm8113, Gm8369, Gnb4, Gpr18, Grap, Gria3, Gstm4, Gypc, H2-Aa, H2-DMb2, H2-Eb1, H2-Oa, Heatr9, Hk3, Hlcs, Hmgn3, Hnf1b, Icam1, Ifi211, Ifi44, Ifit3, Ifitm3, Ighg2c, Iigp1c, Ikzf2,
Il15, Il18bp, Insyn2a, Irf5, Kansl1l, Kmo, Lpcat2, Lpp, Lrrc28, Lst1, Lta, Ltb, Ly6i, Maml2, Map7, Mgmt, Micall2, Mlh3, Mpeg1, Ms4a4b, Ms4a4c, Ms4a6d, Mthfs, Mtss1, Mycbp2,
Nacc2, Nbea, Ncf1, Nfix, Nlrp1b, Nos2, Nr3c2, Nrp1, Oasl2, Ogdhl, Otud1, P2rx7, Pacsin1, Pakap, Papss2, Pard3, Parp11, Parp8, Patj, Pcdh18, Pde1c, Pdgfrl, Pecam1, Perp, Phc2,
Phlda3, Phlpp1, Plekha7, Plppr2, Plscr1, Ppp3cc, Prkce, Pros1, Prrg4, Prune2, Ptpdc1, Ptpn6, Pxmp2, Pxn, Tns1, Pycard, Rai2, Ralgps2, Rgs12, Ripk2, Rnf144a, RP23-253I14.4, Rpl13a, Rpl23a-ps3, Runx2, Scel,
Serpina3f, Serpina3g, Serpina3i, Serpinb6b, Sirt5, Six1, Slamf8, Slamf9, Slc16a7, Snx10, Socs1, Ssbp2, St14, St3gal5, Stard3nl, Sulf2, Svop, Tasl, Tbc1d5, Tbkbp1, Tbx21, Tcf7, Tead1, Tenm4, Thrb,
Tmcc3, Tmem131, Tmem154, Tmem176a, Tnf, Tppp, Trbc2, Trim66, Trpm2, Tsc22d2, Tut4, Ubd, Ube2l6, Ulbp1, Unc93b1, Vezf1, Wrn, Zfp365, Zfp385a, Zfp455, Zfp608, Zfp958, Zmat1, Zup1

Down-regulated or lower (250):
Slc30a1, Lrp8, Galnt6, Map6, Tmppe, Anln, Tph1, Slc3a2, Gm10259, Gfra2, Afg3l2, Acap3, Gpsm1, Plpp5, Ptgir, Errfi1, Scd2, Klf7, Fam91a1, Mapk6, Yipf5, Myo1c, Ssr2, Marcks, Slc2a1,
Il4ra, Qtman, Saxo6, Eno1, Chst12, Tor1a, Echdc2, Snx18, Plk3, Ap2m1-ps, Alg2, Ak4, Lamtor3, Chmp7, Nploc4, Tmem214, Cmas, Reep4, Tnfrsf8, Pgm3, Vmp1, Tpi1, Srebf1, Aqp9, Xbp1,
Galnt4, Dipk1c, Cdyl, Fdps, Adamts20, Pkm, Lrrc8d, Abhd17b, Dusp7, Picalm, Csnk1e, Manf, Acsl4, Lrrc59, Tmem248, Slc31a1, Nab2, Arl14ep, Surf4, Zyx, Creb3l2, Egfr, Htatsf1, Pgam1, Ldha,
Hs2st1, Adora2b, Smim3, Kcnab2, B3galt2, Slc35b1, Arid3a, Pxdc1, Bhlha15, Dhx40, Tmem41b, Tnfrsf1b, Il9r, Sos1, Ldlr, Maco1, Hcn1, Dyrk3, Fbxo31, Cotl1, Scyl1, Dok2, Hilpda, Lmo4, Nsf,
Ero1a, Slc39a4, Dpagt1, P2ry2, Gorasp2, Galk1, P4hb, Nrros, Pgk1, Kdm7a, Hsp90b1, Cdc25c, Gm13217, Flrt2, Nlrp3, Myo16, Derl1, Mia2, Sec61a1, Stk40, Lman1, E2f2, Copg1, Mmp13, Slc35c1,
Tnfrsf9, Pgs1, Serinc5, Tspan5, Zcchc10, Nt5dc2, Herpud1, Adgrg3, Klhdc3, Sypl1, Ddost, Msmp, Osm, Spry1, Vps37c, Kcnk6, Morf4l2, Entpd7, Atp2b4, Fndc3b, Il2ra, Actb, Aldh9a1, Pank3, Slc72a1,
Il5, Ngef, Lama5, Lpcat3, Gxylt1, C2cd2l, Selenos, Zcchc3, Txndc5, Inka1, Stt3a, Actg1, Hspa4, Golm1, Slc35h1, Raph1, Hs3st3b1, Insig1, Trim47, Ostc, Ext1, Entpd4, Mapkapk2, Palld, Elovl1,
Slc39a7, Plcxd2, Sec11c, Sec24d, Sbno2, Pfkl, Lat2, Slc7a8, 2610318N02Rik, Hs3st1, Ugcg, Tirap, Hspa13, Impdh1, Zcchc14, Mcfd2, Srxn1, Fosl2, Spsb2, Il13, Hes1, Cldn12, Htr1b, Ankrd34b, Zfp9, Sapcd2,
Gadd45g, Bag3, Rpn1, Ppp1r2-ps4, Soat1, Uba5, Map3k2, Kdelr2, Phlda1, P4ha1, Acadm, Lilrb4b, Slc13a5, Irs2, Inppl1, Ttpal, Pif1, Nfxl1, Ehbp1l1, Pacs1, B4galt5, Furin, Txndc11, Tnfsf9, Lss,
Atp6v0a1, Hcfc2, Eaf1, Rcor2, Ell2, Adam15, Zfyve16, Ptges, Ap4e1, Pdia6, Dhcr24, Zdhhc21, Lilrb4a, Pigl, Erp29, Slc16a3, Il1rl1, Psen2, Por, Moxd1, Sertad2, Adarb1, Ppp4r1, Magt1

Study: GSE73272
